Organism: Homo sapiens
Source: Harmonizome dataset LINCS L1000 CMAP Chemical Perturbation Consensus Signatures
Set type: small molecule perturbation
Association: gene-small molecule associations by differential expression of gene following small molecule perturbation
Measurement: gene expression by L1000 assay

Increased expression (330):
CD1D, FGR, FRS3, NAA50, SOCS7, TSPAN4, XRCC6, ODF1, GPX5, TRPC5, APOBEC3A, NLRP3, TACR3, PSORS1C1, SRF, GRIK4, TLR8, AP2M1, PPP1R14B, IL17A, ESD, CPSF1, BAK1, WNT3, SLC7A5,
HS3ST3B1, PRDM9, ADAM5, PDE6H, ADAM3A, BOP1, SLC25A31, CDH17, AANAT, TTLL12, RBCK1, BRD1, PPP2R3B, SPO11, CACNA1C, RIC8A, U2AF2, DDX4, GGA1, SERPINB5, MARCKSL1, MED20, RRP7A, NCAPH2, GSTM2,
FLNA, ATP8A2, ZYX, KRTAP1-3, CFP, MYO3A, POTEKP, LILRP2, GRIK1, SLC4A10, MTNR1A, AMELX, PDHA2, NOC2L, ADISSP, GRIK3, RPS6KA6, SPMAP2, PRM2, OVOL2, ZNRF4, RUSC2, EIF3D, NELFB, MRGBP,
KCNV2, KRT24, MAP3K11, ELOA2, USH2A, ADAM29, ZPBP, VHL, C1orf35, LHCGR, FOXE3, HTR1D, STX10, PLXNB2, NR1I2, IL4, PRKACA, UBE2S, CCL23, SAGE1, GABRA3, ZNF185, ZNF157, TSBP1, TAF6,
MBD3, KCNB1, HGH1, CSNK2B, MOS, LRRC75B, SERBP1, FCN1, OR1A2, MAST1, GADD45A, GCNT4, RNF126, HK3, POLDIP3, PTPRJ, LRFN4, FAM53B, SPOUT1, KCNC4, POLD2, MGAT4C, CARM1, TAB1, IFNA1,
HBD, LCT, COLGALT1, MAP2K2, GLRA3, ZNF780B, SLC52A2, MAGEC3, ZNF232, FAAP100, LPA, HTR3B, KRTAP4-7, GCM2, CCAR2, LILRB1, H1-10, CLCA3P, FUT7, SLC25A10, B3GAT3, TRIM46, ZDHHC8BP, TREM1, SOX15,
LIN28A, OGFR, ARHGEF1, DVL1, ECSIT, GPR35, CTNNA3, CDC42EP1, GSC2, TAF1C, NCR1, RAD23A, ADGRE1, NPBWR2, NME1, ITGAX, RNF32, IFNW1, BRS3, RAG2, DGKZ, AGPAT1, KRT84, CRYBA2, STARD7,
ZNF391, ATP5F1D, CLUH, CRYBA1, CSK, CLIC3, GATA4, PRKCSH, CDA, ATAD3A, TSPAN2, ATP1B4, PPM1F, RING1, BAAT, GARNL3, PDGFB, IFNA21, SRY, CYP7A1, SPATA31F2P, NCF1C, ANGPT1, MUSK, LDHAL6B,
RXRA, GRID2, CDY1, POMGNT1, CLTCL1, CATSPERG, GSK3A, GSTM1, CATSPERZ, BRDT, SOX30, EHBP1L1, UCN, HDGF, PTH, VENTXP1, KRT81, PMCHL1, PMS2P4, BMP8B, SMCO4, PTPA, FLII, CAPN10, DCAF15,
ATP2A1, SELL, SYNGR3, TRAF2, CCNE1, PAX7, GRTP1, COL4A1, ATG3, PAK2, RPE65, BMP15, TTC4, ALLC, KLF3-AS1, DHX34, PLEK2, PKP1, CHAF1A, SNAPC2, SMG6, SRM, PPP1R3A, CYP4F11, COL4A2,
G0S2, RECQL4, NPC1L1, SPANXD, HK1, ASB6, TCF20, FGFR4, DCPS, POLR2E, ZNF692, VAV1, GAPDHS, CDC25A, CAPN15, EFNA2, MAPRE3, NPM3, SLC25A15, MRPL4, LILRA1, ASGR2, CNOT3, CFL1, PKM,
SLCO1B3, CELSR3, TSSK2, TUBA4A, CENPB, MAGEA8, MTRF1L, GRK6, FRAT1, TPM1, ANAPC2, ADCY2, TP73, OR2W1, POU1F1, BTBD2, CFHR5, BANF1, SURF2, PKMYT1, DCC, ACSBG2, MRPL2, PITPNM3, KPTN,
RIC3, MRPL12, PILRA, TM9SF2, CYP3A43, PDE6C, SLC25A22, CBS, RHBDD3, USP49, TRMT1, SPHK1, PRMT2IP, PWAR5, NKX3-1, TM4SF20, INPPL1, PXN, EPS8L3, MED22, PRKAR1B, ZPR1, CNTNAP2, GCDH, ABCG5,
DAGLA, KLC2, EXTL1, FAM135A, TPRA1

Decreased expression (187):
RPS18, CA8, RPS10, PGRMC1, RPL32, RGL1, PIK3R3, ACSF2, MYLIP, COQ10B, PSD3, DNM3, MAN2B2, ZMYM5, CCN3, SLC17A5, TMEM50A, PIK3C2B, BRAF, MAGED2, PLAG1, PLD1, PSME3IP1, TRAF1, ASAH1,
RPL31, C1orf54, FAM174B, ICAM1, ADGRL3, WDFY3, ABHD18, GOLPH3L, CCNJ, GPM6B, CBR3, RAB33A, RMND1, RAB9A, DBF4B, MAPK13, TGFBR3, CLIC2, RPL9, BTN2A2, EBF2, ALG13, AIFM1, ZNF222, RAPGEF5,
SNAPC3, RPL27, MAGT1, PDZD8, USP14, PAMR1, OCA2, MSRA, ZNF267, HOXA5, TEX10, KCNMB4, TBC1D15, WDR19, CLN8, HMGA2, TMEM135, PHAF1, ALDH18A1, P2RX4, PPP1R16B, PCYOX1, BDH2, GLA, PARM1,
DHX40, DHRS7, DAB2, PIGG, FCGR2B, SCIN, DELE1, CPM, ETNK1, WDR45B, ZNF195, TANK, BNIP3L, MCTP1, OPTN, NDUFA1, TSPAN31, ZNF652, CISH, TCIM, TMEM243, WIPI1, HLA-DQA1, RHOH, TMT1A,
PNRC1, EGFL6, TFB1M, GK3, MCUR1, ANO3, MAN1A1, ODAD2, ZBTB1, NPL, RPL37A, HMGB3, HIBCH, PECR, ATG14, CRTAC1, BIRC3, NSMCE4A, RAD51AP1, SERPINA6, RNF139, GTF2B, GGNBP2, PIP4K2A, BCL9,
TCTN1, HFE, VSIG4, PEX1, FLCN, NME5, DCPH1, SLC35E3, FGF1, PLTP, PTGER4, TNFSF10, ATF7IP2, WDR48, BEX1, PIK3IP1, STX7, FRYL, MED18, WBP11, IFIH1, CTSC, IRGQ, ANKRD17, RPS29,
DCP1A, CDK7, SEM1, DEPP1, STX18, PTGS1, PSMC2, MON2, PEG10, TMEM140, MTMR4, FKBP1B, FEM1C, SYF2, MEF2A, SLIT2, C8orf44, LPAR1, MOGAT2, LAMTOR3, SVEP1, NOL8, ZFYVE26, CASP6, RPL17,
LY96, MOXD1, SOS1, AGA, PLGRKT, DNAJC16, CLCN5, MRE11, MREG, TRIM38, PLIN2, SKAP2

Gene set: BRD-K88720906
